# XIAP DEPLETION -Late passage human GSE11618 sample 1171

Organism: Homo sapiens
Source: Enrichr library Gene Perturbations from GEO
Set type: genes differentially expressed after knockdown, knockout, mutation or overexpression of the named gene
Resource: http://www.ncbi.nlm.nih.gov/geo/

Up-regulated or higher (368):
ABCB10, ACAT2, ACYP1, AHRR, ALDH1A3, ANLN, ANP32E, APOLD1, ARHGAP11A, ARHGAP19, ARL6IP1, ARRDC4, ASF1B, ASPM, ATAD2, ATAD3B, ATP1B1, ATP6V0E2, AUNIP, AURKA, AURKB, BARD1, BDNF, BIRC5, BLM,
BORA, BRCA2, BRIP1, BUB1, BUB1B, C17orf75, C18orf54, C5orf34, CASP6, CCDC138, CCNA2, CCNB1, CCNE2, CCNF, CDC20, CDC23, CDC25A, CDC25C, CDC45, CDC7, CDCA2, CDCA3, CDCA5, CDCA8, CDK1,
CDKN2C, CDKN3, CENPA, CENPC, CENPE, CENPF, CENPK, CENPL, CENPM, CENPN, CENPQ, CENPW, CEP55, CFL2, CHAF1B, CIP2A, CIT, CKAP2, CKAP2L, CKS2, CLU, COMMD4, COQ3, CPOX, CRIP1,
CRYZ, CSE1L, CTNNAL1, CTSV, CUTC, CYP24A1, DBF4, DCK, DDB2, DDIAS, DDX39A, DEPDC1, DEPDC1B, DHFR, DHRS2, DHRS3, DIAPH3, DKK1, DLEU2, DLGAP5, DNA2, DNAJB4, DONSON, DSN1, DUT,
DYNC2I2, E2F8, EEIG2, EME1, EP300-AS1, ERCC6L, ESPL1, EXO1, EXOSC9, EZH2, FABP5, FAM241B, FANCA, FANCD2, FANCG, FANCI, FBXO5, FBXO6, FEN1, FGFBP1, FH, FIRRM, FLJ45482, FNIP2, FOXM1,
G2E3, GAS2L3, GCLM, GEMIN2, GEN1, GGH, GINS1, GINS3, GLA, GLMN, GLYR1, GMNN, GPSM2, GTSE1, GUSBP15, HASPIN, HAT1, HAUS1, HAUS3, HAUS7, HCFC1R1, HELLS, HIBCH, HJURP, HMGB1,
HMGCS1, HMGN3, HMGN5, HMMR, HSD17B6, HSPA2, HSPA4L, HSPB1, HSPE1, ID2B, IGFBP6, ILKAP, INCENP, INSIG1, ISL1, ITGB3BP, KATNAL1, KBTBD8, KCTD3, KCTD9, KIF11, KIF14, KIF15, KIF18A, KIF18B,
KIF20A, KIF23, KIF2C, KIF4A, KNL1, KNSTRN, KNTC1, KPNA2, LBR, LIG1, LIN54, LINC00326, LMNB1, LMNB2, LOC100131262, LOC100272216, LOC100288693, LOC100506100, LOC100506935, LOC100507455, LOC150776, LOC644656, LOC81691, MAD2L1, MASTL,
MCM10, MCM2, MCM4, MCM5, MCUB, MDC1, MDK, MED24, MELK, MIR4435-2HG, MIS18A, MIS18BP1, MIX23, MKI67, MND1, MRPL11, MT-ND6, MTFR2, MYBL2, NAP1L5, NBPF12, NCAPD2, NCAPG, NCAPG2, NCAPH,
NDC80, NDUFA9, NDUFB3, NEIL3, NEK2, NMU, NRGN, NSDHL, NUDT1, NUF2, NUP155, NUSAP1, OIP5, ORC1, ORC6, OVOS2P, PARPBP, PBK, PCLAF, PCSK9, PEG10, PHF19, PIMREG, PIR, PLK1,
PLK4, POGLUT2, POLA1, POLD1, POLE2, POLQ, POP1, PPIH, PRC1, PRIM1, PRKAR2B, PRMT7, PRR11, PSMB10, PSMC6, PSMD13, PSRC1, PTTG1, PTTG3P, RAB26, RAB30-DT, RACGAP1, RAD51AP1, RAD54B, RAD54L,
RDM1, RECQL4, REEP1, RFC5, RFWD3, RGPD2, RGS2, RMI1, RNASEH2A, ROMO1, RPA3, RPS16P5, RRM1, RRM2, RUMY4, SAAL1, SACK1D, SAPCD2, SASS6, SCARA3, SCG5, SCLT1, SELENOW, SGO1, SGO2,
SHCBP1, SKA1, SKA2, SKA3, SKP2, SLC16A14, SLC25A1, SLC25A10, SLC39A10, SLF1, SMC2, SMC4, SNHG9, SNRNP25, SNRPA, SNRPA1, SNX4, SPAG5, SPC24, SPC25, SPDL1, SPIN4, STIL, SUV39H1, SUV39H2,
TACC3, TAF5, TBC1D31, TBCCD1, TCF19, TENT5B, THOC6, TICRR, TIMELESS, TIPE1, TK1, TMEM107, TMEM160, TMPO-AS1, TMSB15A, TOMM40L, TOP2A, TPK1, TPX2, TREX2, TRIM6, TRIP13, TROAP, TTK, TUBA4A,
TUBD1, TYMS, UBE2C, UBE2S, UBE2T, UBR7, UHRF1, VRK1, WDHD1, WDR54, WDR76, WDR77, ZNF100, ZNF165, ZNF267, ZNF367, ZNF680, ZWINT

Down-regulated or lower (232):
MOCOS, SEL1L, BTG1, PDE2A, WDR45, AGA, TRAK2, BNIP3L, SSTR5-AS1, REPS2, CCNB1IP1, CCDC92, FZD6, KLK10, CYP2R1, TNFRSF10B, ITPKA, CLDN3, LOC101929224, FKBP9, GARIN5A, MICAL2, BBS10, F3, CLDN7,
ESRP1, ATXN7L3B, R3HDM2, CXCL8, OR51B4, UFM1, CCPG1, REEP3, NFE2L1, CLIP4, IFI27, SCARNA2, TMC4, OR2A9P, KLK6, SMIM14, PTPDC1, GCNT3, PLAU, ORMDL1, GDF15, PHGDH, CORO2B, CHMP4C, CHMP1B,
ANXA1, FHL1, RNF149, CAMK1D, SAT1, PCK2, TP53, STC2, CYSTM1, HSPA5, BMAL1, TRIB3, DUSP5, RPS23, CDH1, SYTL1, SLC33A1, IER3, KLF3, SGTB, PSAP, ISY1, MAP1LC3B, DNAJB9, MLPH,
KLF4, TSLP, SYT1, FAM228B, VEGFA, NIBAN1, IL20RB, PPP1R15A, MOAP1, PRNP, LOC100507644, CHAC1, WARS1, ANXA10, SERPINB1, IFRD1, FGF19, TMEM125, NTN4, CTHRC1, SNHG8, KRCC1, LYPD6B, CLCN3, PLEKHG1,
TMEM158, SLC7A11, GADD45A, NRP1, LEMD1, PNRC1, LURAP1L, CEBPB, ZNF407-AS1, TRIOBP, RETSAT, HEY1, SNHG32, SDC4, KLK7, PREPL, RBCK1, ARG2, ARHGEF2, ZFP36, TMTC2, DDIT3, INAVA, GOLGA8B, SIPA1L2,
RAB33B, GFPT1, KCNG1, ZKSCAN8, RAB25, IFI6, FADS3, GEM, KDM7A, KLF5, PNPLA4, CLGN, CREBRF, GOT1, LAMP3, KRT80, SLPI, CLIC4, MXD1, ISG20, DDIT4, NFIL3, CDKN2B, HLA-B, FHL2,
PARP8, NBR2, STN1, CEBPG, NORAD, EXOSC6, PIERCE2, MSH4, YPEL5, LOC100506748, MAN1A1, BTC, CPE, EPB41L4A-AS1, GOLT1A, STAT1, SERPINE1, PSAT1, FOXC1, XYLT1, PRPH, KLK8, GTPBP2, SLC22A15, BORCS7,
FOXD1, SCG2, ANKRD29, IRF7, DIRAS3, JOSD1, SNTB1, CSTA, MALT1, ERRFI1, FAM13B, TRIM25, TMEM230, ZEB1-AS1, NDRG1, SESN2, KLHDC7B, KIAA0040, PPL, LAMB3, GPR87, LCN2, BAMBI, AHNAK2, SEPHS2,
CXCL1, BEX2, SLCO1B3, IRF9, LARP6, PITPNC1, GJB2, ABITRAM, ABCC3, S100A14, ASS1, DRD1, JDP2, TMEM182, LOC100506162, XIAP, MXI1, C6orf120, DCAF10, MAP1B, CD55, NT5E, ITGA2, ATF6, RPS4Y1,
ACSL5, COG3, PABPC1L, DUSP6, GLRX, SLFN5, SPX

Study: GSE11618
